Organism: Homo sapiens
Source: Enrichr library LINCS L1000 Chem Pert Consensus Sigs
Set type: genes differentially expressed after treatment with a drug or compound
Resource: https://maayanlab.cloud/sigcom-lincs/#/Download

Up-regulated or higher (244):
ABCC3, ABCD3, ABCG2, ACP5, AEBP1, AK1, AKR1B10, AKR1C2, AKR1C3, AKR7A2, ALDH1A1, ALG6, ALOX5, ALOX5AP, AMMECR1, ANP32A, AQP3, ASF1B, ASNS, ASPM, ATAD2, ATP6V1B2, AURKB, AUTS2, BCAP31,
BGN, BIRC5, BST2, BUB1, C1QA, C1QB, C1RL, C2CD5, CA2, CADPS2, CALD1, CARHSP1, CCNA2, CCNB2, CCNF, CD14, CD40, CDC20, CDC25B, CDC45, CDC7, CDCA3, CDK1, CDKN3, CDS1,
CENPF, CENPU, CENPX, CFH, CHGB, CHI3L1, CIT, CLEC7A, COL1A2, COL3A1, COL5A1, COL6A3, COPS7A, CREB1, CRIP2, CTNNAL1, CXCL10, CXCL14, CYB5A, DCXR, DDX60, DENND1B, DEPP1, DHRS11, DLD,
DLGAP5, DMXL2, DNAJA3, DNM1, DPYD, DPYSL3, DTL, EML4, EPHX2, ETFB, EXOC5, FBLN1, FCGBP, FGFR3, FKBP1B, FOCAD, FOXG1, FOXM1, FRZB, FZD5, G6PD, GATM, GIMAP4, GJA1, GPNMB,
GPX2, GSTA1, GSTA4, GTSE1, HACD3, HMMR, HPF1, HPGD, ID1, ID3, IFI30, IFI35, IFI44, IFI44L, IFIT1, IGFBP2, IGFBP3, IKBKE, IMPA2, INA, ITGA6, JCHAIN, KIF11, KIF14, KIF15,
KIF20A, KIF4A, LGR4, LIG1, LMAN1, LRBA, LRRC17, LUM, LY6E, LYZ, MAPK1, MCM3, MCM4, MCM5, MCM6, MDK, MELK, MEST, MFAP2, MFHAS1, MMP2, MRTFB, MSH2, MTHFD1, MX1,
MYBL2, NARF, NCAPD2, NCAPG2, NCAPH, NDC80, NDNF, NEK2, NFATC3, NLRP2, NQO1, NR2F1, NRCAM, NUSAP1, OIP5, P4HB, PBK, PBX3, PCK2, PCLO, PCSK1, PCSK1N, PCYOX1, PDGFRA, PGD,
PHTF2, PLA2G4A, PLEKHA5, PLK1, PNMA2, POLE2, PON3, POP5, PRDX2, PRIM1, PRKAR2B, PRKDC, PRMT1, PTPN13, PTTG1, PXMP2, RANBP1, RANBP9, RAP1GAP, RFC2, RHOBTB3, RRM1, RRM2, RSAD2, S100A8,
SDC1, SELENBP1, SERPINE2, SLC2A5, SLC37A4, SLIT2, SMAD1, SMC2, SMC4, SNX7, SPINK5, SRD5A1, SRSF1, SSBP2, STAT1, STMN1, STUB1, TAF9B, TCIM, THY1, TIMELESS, TIMM17B, TK1, TMEM14A, TMEM176B,
TMEM45A, TMPO, TNS3, TOP2A, TRIM16, TRMT5, TSPAN13, TTK, TUSC3, UBE2C, UNG, USP18, UTRN, VCAM1, WNT5A, XAF1, XPO7, ZWILCH, ZWINT

Down-regulated or lower (245):
ABL1, ACAT1, ACYP2, ADO, AGO3, AKAP8, ALDH1A3, ANKRD11, ANXA1, ANXA3, APOD, AREG, ARHGEF2, ARHGEF7, ARMCX1, ASPA, ATF3, ATG13, ATP1A2, AZU1, BAG3, BIK, BRD2, CAMLG, CCL20,
CD55, CDCP1, CDKN1A, CDR2L, CDV3, CELF2, CEP170, CERS2, CFB, CFP, CHIC2, CHRDL1, CLCF1, COPS2, COX4I1, CR2, CRTC3, CSNK1E, CST3, CTSG, CXCL2, CXCL3, CXCL8, CYFIP2, CYP51A1,
DDIT3, DDX21, DEGS1, DHDDS, DHRS7, DKK1, DNAJC6, DNMBP, DST, EDN3, EGR1, EGR3, ELANE, ELK3, ELOVL1, ELOVL5, EREG, F2RL1, FAM171A1, FAS, FAU, FBXL12, FERMT2, FHL2, FNBP1,
FOS, FOSB, FOSL1, FOSL2, FOXJ3, FXR1, G0S2, GAB2, GADD45A, GADD45B, GATA2, GEM, GNL2, GOLGA8H, GPR183, GSDME, HBEGF, HMGCS1, HSPB8, IDI1, IER5, IL11, IL33R, IL6, IL6R,
INPP1, IPO13, IRS2, JMJD1C, JUN, KANK1, KCTD5, KDSR, KLC1, KLHL21, KLHL24, KLK5, LAMC2, LARP6, LCN2, LIF, MAFF, MAP1LC3B, MAP2K1, MAP6D1, MAP7D1, MAPK8IP3, MAPKAPK2, MAST4, MCFD2,
MDM2, MERTK, MICA, MICAL2, MICALL1, MOAP1, MPO, MRPS30, MS4A3, MT1E, MT1F, MT1G, MT1H, MT1HL1, MT1X, MT2A, MYC, NEK3, NOP53, NOTCH2NLA, NPC2, NPEPL1, NPIPA1, NSA2, NUP58,
PABPC4, PDGFA, PELO, PFDN2, PFDN4, PFDN5, PHC2, PIK3IP1, PITPNC1, PLAUR, PLK2, PLK3, PMAIP1, PMEPA1, PPIF, PPP1R13L, PPP1R15A, PROM1, PRRG1, PTGER3, PTHLH, PTX3, QKI, RASSF2, RBM15,
REG1A, RELA, RELB, RGS2, RGS5, RIPK2, RNASE3, RPS27L, RRAGC, S100A10, S100A11, SACS, SAMD4A, SAT1, SATB2, SC5D, SCD, SEC24A, SELENOP, SERPINA1, SERPINA3, SERPINB2, SESN1, SFN, SLC19A2,
SLC35F2, SLC44A1, SLC6A14, SLC75A1, SORBS1, SOS2, SPRY2, SQLE, SRPX, STC1, TAF1D, TAF9, TBCA, TERF2IP, TFF1, TFPI2, TGFA, TIMM22, TIPARP, TNFAIP3, TNFRSF10B, TNFRSF12A, TOB2, TRIB1, TRIB3,
TRIM8, TRIO, TSC22D2, TSPYL2, TWNK, UFM1, UTP11, VCAN, VEGFA, YAP1, YBX1, YPEL5, YRDC, ZBTB18, ZBTB43, ZCCHC24, ZDHHC14, ZMAT3, ZNF165, ZNF91

Gene set: OVE-238
